Gene list: bendroflumethiazide-3758
Species: Homo sapiens
Database: Harmonizome dataset CMAP Signatures of Differentially Expressed Genes for Small Molecules
Set type: small molecule perturbation
Association: gene-small molecule associations by differential expression of gene following small molecule perturbation
Measurement: gene expression by microarray

Increased expression (97):
- A4GNT (alpha-1,4-N-acetylglucosaminyltransferase)
- ABCB9 (ATP binding cassette subfamily B member 9)
- ADAM8 (ADAM metallopeptidase domain 8)
- ADAMTS13 (ADAM metallopeptidase with thrombospondin type 1 motif 13)
- ALPK3 (alpha kinase 3)
- ARNT (aryl hydrocarbon receptor nuclear translocator)
- ARSA (arylsulfatase A)
- ATP2B2 (ATPase plasma membrane Ca2+ transporting 2)
- BBC3 (BCL2 binding component 3)
- BTNL3 (butyrophilin like 3)
- C3AR1 (complement C3a receptor 1)
- CD40 (CD40 molecule)
- CEND1 (cell cycle exit and neuronal differentiation 1)
- CFAP70 (cilia and flagella associated protein 70)
- CHRNA2 (cholinergic receptor nicotinic alpha 2 subunit)
- CHRNA3 (cholinergic receptor nicotinic alpha 3 subunit)
- CLEC4E (C-type lectin domain family 4 member E)
- CNGB3 (cyclic nucleotide gated channel subunit beta 3)
- CNN1 (calponin 1)
- COL10A1 (collagen type X alpha 1 chain)
- CRAT (carnitine O-acetyltransferase)
- CRYGC (crystallin gamma C)
- CWF19L1 (CWF19 like cell cycle control factor 1)
- DCAF1 (DDB1 and CUL4 associated factor 1)
- DICER1 (dicer 1, ribonuclease III)
- DUSP1 (dual specificity phosphatase 1)
- EFEMP2 (EGF-like fibulin extracellular matrix protein 2)
- EGFL7 (EGF like domain multiple 7)
- EGR1 (early growth response 1)
- ENPP2 (ectonucleotide pyrophosphatase/phosphodiesterase 2)
- ERC2 (ELKS/RAB6-interacting/CAST family member 2)
- ESR1 (estrogen receptor 1)
- FEZ2 (fasciculation and elongation protein zeta 2)
- FHL3 (four and a half LIM domains 3)
- FNDC4 (fibronectin type III domain containing 4)
- FOLR1 (folate receptor alpha)
- FRMD4B (FERM domain containing 4B)
- FRMPD1 (FERM and PDZ domain containing 1)
- FZD1 (frizzled class receptor 1)
- GBP2 (guanylate binding protein 2)
- GFRA1 (GDNF family receptor alpha 1)
- GGT1 (gamma-glutamyltransferase 1)
- GRIK5 (glutamate ionotropic receptor kainate type subunit 5)
- GTPBP1 (GTP binding protein 1)
- H3C1 (H3 clustered histone 1)
- HECW1 (HECT, C2 and WW domain containing E3 ubiquitin protein ligase 1)
- HHLA1 (HHLA1 neighbor of OC90)
- HNF4A (hepatocyte nuclear factor 4 alpha)
- HTR1F (5-hydroxytryptamine receptor 1F)
- IFT38 (intraflagellar transport 38)
- IL36G (interleukin 36 gamma)
- INPP4A (inositol polyphosphate-4-phosphatase type I A)
- ITGA8 (integrin subunit alpha 8)
- KAT8 (lysine acetyltransferase 8)
- KCNJ5 (potassium inwardly rectifying channel subfamily J member 5)
- KRT24 (keratin 24)
- LRAT (lecithin retinol acyltransferase)
- MAPK8 (mitogen-activated protein kinase 8)
- MEFV (MEFV innate immunity regulator, pyrin)
- NEK9 (NIMA related kinase 9)
- NFKBIB (NFKB inhibitor beta)
- NPRL2 (NPR2 like, GATOR1 complex subunit)
- NPY6RP (neuropeptide Y receptor Y6, pseudogene)
- NR0B2 (nuclear receptor subfamily 0 group B member 2)
- NR1H4 (nuclear receptor subfamily 1 group H member 4)
- NTN1 (netrin 1)
- P2RY11 (purinergic receptor P2Y11)
- PCDHB3 (protocadherin beta 3)
- PDGFB (platelet derived growth factor subunit B)
- PER2 (period circadian regulator 2)
- PRDM1 (PR/SET domain 1)
- PTEN (phosphatase and tensin homolog)
- PTGDS (prostaglandin D2 synthase)
- PYGO1 (pygopus family PHD finger 1)
- RAB3D (RAB3D, member RAS oncogene family)
- RAD23B (RAD23 nucleotide excision repair protein B)
- RBFOX1 (RNA binding fox-1 homolog 1)
- RNF17 (ring finger protein 17)
- RRH (retinal pigment epithelium-derived rhodopsin homolog)
- RS1 (retinoschisin 1)
- SCD (stearoyl-CoA desaturase)
- SERHL2 (serine hydrolase like 2)
- SKIL (SKI like proto-oncogene)
- SLA (Src like adaptor)
- SLC48A1 (solute carrier family 48 member 1)
- SPINK2 (serine peptidase inhibitor Kazal type 2)
- SPX (spexin hormone)
- STARD8 (StAR related lipid transfer domain containing 8)
- SULT1A2 (sulfotransferase family 1A member 2)
- TBC1D1 (TBC1 domain family member 1)
- TBCD (tubulin folding cofactor D)
- TBXT (T-box transcription factor T)
- TESC (tescalcin)
- TLK1 (tousled like kinase 1)
- TPR (translocated promoter region, nuclear basket protein)
- TRMT44 (tRNA methyltransferase 44 homolog)
- URB1 (URB1 ribosome biogenesis factor)

Decreased expression (99):
- ADAM23 (ADAM metallopeptidase domain 23)
- AKAP5 (A-kinase anchoring protein 5)
- ASAP1-IT1 (ASAP1 intronic transcript 1)
- ATP6V1G2 (ATPase H+ transporting V1 subunit G2)
- BEND5 (BEN domain containing 5)
- BICC1 (BicC family RNA binding protein 1)
- BTBD8 (BTB domain containing 8)
- C22orf46P (chromosome 22 open reading frame 46, pseudogene)
- CABYR (calcium binding tyrosine phosphorylation regulated)
- CCDC106 (coiled-coil domain containing 106)
- CCDC186 (coiled-coil domain containing 186)
- CD79B (CD79b molecule)
- CDK20 (cyclin dependent kinase 20)
- CDK3 (cyclin dependent kinase 3)
- CHRM3 (cholinergic receptor muscarinic 3)
- CHRNB1 (cholinergic receptor nicotinic beta 1 subunit)
- CLDN15 (claudin 15)
- CPED1 (cadherin like and PC-esterase domain containing 1)
- CPZ (carboxypeptidase Z)
- CRMP1 (collapsin response mediator protein 1)
- DBNDD1 (dysbindin domain containing 1)
- DEF6 (DEF6 guanine nucleotide exchange factor)
- DENND2D (DENN domain containing 2D)
- DGCR11 (DiGeorge syndrome critical region gene 11)
- DHRS9 (dehydrogenase/reductase 9)
- DRC4 (dynein regulatory complex subunit 4)
- DRC8 (dynein regulatory complex subunit 8)
- DTX2 (deltex E3 ubiquitin ligase 2)
- GABRR2 (gamma-aminobutyric acid type A receptor subunit rho2)
- GEMIN8 (gem nuclear organelle associated protein 8)
- GK3 (glycerol kinase 3)
- GPX2 (glutathione peroxidase 2)
- GRPR (gastrin releasing peptide receptor)
- H2AC16 (H2A clustered histone 16)
- HAAO (3-hydroxyanthranilate 3,4-dioxygenase)
- HIRA (histone cell cycle regulator)
- HOXA6 (homeobox A6)
- HROB (homologous recombination factor with OB-fold)
- HSPA1L (heat shock protein family A (Hsp70) member 1 like)
- IL22 (interleukin 22)
- ITPKA (inositol-trisphosphate 3-kinase A)
- KCNJ2 (potassium inwardly rectifying channel subfamily J member 2)
- KDM7A (lysine demethylase 7A)
- KDM8 (lysine demethylase 8 (putative))
- LIG4 (DNA ligase 4)
- LINC00472 (long independently transcribed non-coding RNA 472)
- LOC100127972
- LOC202181
- LSM14B (LSM family member 14B)
- MMP2 (matrix metallopeptidase 2)
- MMP3 (matrix metallopeptidase 3)
- MMRN2 (multimerin 2)
- MRPS18C (mitochondrial ribosomal protein S18C)
- NELL2 (neural EGFL like 2)
- ODAD2 (outer dynein arm docking complex subunit 2)
- ODF2 (outer dense fiber of sperm tails 2)
- PACC1 (proton activated chloride channel 1)
- PAQR5 (progestin and adipoQ receptor family member 5)
- PCDHGB5 (protocadherin gamma subfamily B, 5)
- PDE12 (phosphodiesterase 12)
- PEX26 (peroxisomal biogenesis factor 26)
- PGP (phosphoglycolate phosphatase)
- PIP5K1A (phosphatidylinositol-4-phosphate 5-kinase type 1 alpha)
- PLAAT4 (phospholipase A and acyltransferase 4)
- PLEKHO2 (pleckstrin homology domain containing O2)
- PODXL2 (podocalyxin like 2)
- PRSS53 (serine protease 53)
- PSTPIP2 (proline-serine-threonine phosphatase interacting protein 2)
- R3HCC1L (R3H domain and coiled-coil containing 1 like)
- RANBP17 (RAN binding protein 17)
- SCNN1B (sodium channel epithelial 1 subunit beta)
- SCUBE3 (signal peptide, CUB domain and EGF like domain containing 3)
- SEC14L2 (SEC14 like lipid binding 2)
- SENP7 (SUMO specific peptidase 7)
- SIRAL2 (SIR2 antiphage like 2)
- SLC22A14 (solute carrier family 22 member 14)
- SLC66A1 (solute carrier family 66 member 1)
- SND1-IT1 (SND1 intronic transcript 1)
- SPEG (striated muscle enriched protein kinase)
- TAOK1 (TAO kinase 1)
- TIGD6 (tigger transposable element derived 6)
- TINF2 (TERF1 interacting nuclear factor 2)
- TOM1 (target of myb1 membrane trafficking protein)
- TOP6BL (TOP6B like initiator of meiotic double strand breaks)
- TPCN1 (two pore segment channel 1)
- TSC22D4 (TSC22 domain family member 4)
- TSPAN2 (tetraspanin 2)
- TSPAN32 (tetraspanin 32)
- TSPAN8 (tetraspanin 8)
- TUBA4B (tubulin alpha 4b)
- USP20 (ubiquitin specific peptidase 20)
- VGF (VGF nerve growth factor inducible)
- VPS50 (VPS50 subunit of EARP/GARPII complex)
- YIF1B (Yip1 interacting factor homolog B, membrane trafficking protein)
- ZBTB22 (zinc finger and BTB domain containing 22)
- ZNF254 (zinc finger protein 254)
- ZNF286A (zinc finger protein 286A)
- ZNF41 (zinc finger protein 41)
- ZNF573 (zinc finger protein 573)
